Gene list: EIF3L HCT116 knockdown GSE56788
Species: Homo sapiens
Database: Enrichr library RNA-Seq Disease Gene and Drug Signatures from GEO
Study: GSE56788
Set type: genes differentially expressed between conditions of a GEO RNA-seq study
Resource: http://www.ncbi.nlm.nih.gov/geo/

Up-regulated or higher (495):
AHCTF1, BTBD1, RC3H2, MYL12A, TSR1, PRPF19, PPP6R3, TPX2, GPD2, ABI2, C19orf48P, MT-ND3, DYNC2I2, PAK2, PPP1CC, TUBA1B, RNF145, RPL41, DDX39B, RAF1, HNRNPL, NUCLEOLIN, APP, CYFIP2, RAB1A,
HNRNPA1, ANXA1, SETX, ADAR, S100A16, FLNA, YWHAQ, PPP3CA, BCL2L1, IGF2BP2, PTPN11, HNRNPR, AHCYL1, MDN1, MED13L, CRKL, RACGAP1, DPY19L1, MATR3, SMARCC1, SOX9, HNRNPUL2-BSCL2, IRAK1, MACROH2A1, HIF1A,
EWSR1, PTP4A2, SQLE, PERP, RPRD1A, DIAPH1, DCAF7, RANBP2, UBE3C, H2AZ1, ARF6, CENPF, EZR, APBB2, PRRC2A, SAFB, NGRN, IQGAP1, ADNP, BZW2, BCLAF1, KHDRBS1, TOMM34, GTF2I, ARL6IP1,
PTMS, XPO6, PSMD1, GPBP1, TUBB4B, YWHAB, LRBA, ENAH, DNAJA1, CHD4, SINHCAF, DR1, NCBP2, MT-ATP6, CORO1C, CSE1L, NUMA1, USP7, PPP1CB, PPP4R3A, YBX3, PPP1R14B, HNRNPC, STK39, TNPO2,
HMGA2, MT-ND2, DCP2, MT-CO2, PPP3R1, ATP1B3, UBE2H, DST, WDR82, SHC1, DFFA, GBF1, H3-3A, CSNK2A1, COPB2, DHX33, DUSP4, TADA3, SLC39A9, DDX18, ARHGAP12, EEF1A1, USP34, ARPC4, CTNNB1,
GRB2, RAB10, LMNA, STRAP, NUCKS1, SMC1A, RRM2, JAG1, ABLIM1, SERP1, MAVS, PCM1, GATAD2A, FERMT1, GDI1, USP9X, CBX6, ITGB1, RBBP4, HNRNPM, NR2F1, KITLG, NUP50, MAPK6, ITPRIPL2,
SSH1, HDGF, CKAP5, CRABP2, UBE2K, ATP1A1, YTHDF2, MAP4K4, CAST, PYGL, MAP2K3, CMPK1, TUBA1C, ATXN10, PAFAH1B1, MAZ, TMEM33, ARF4, TNIK, SERBP1, YAP1, HMGCR, TOP1, JUP, MT-ND5,
TARDBP, OAT, NOL11, MYH9, F2RL1, ARCN1, SCOC, NFAT5, CAB39, H3-3B, ZNF638, SRSF11, PMAIP1, LRRFIP1, PXN, SMURF2, PSIP1, TRIB1, NUP155, PRKAR1A, NASP, SELENOT, PCNP, SMG1, ATP13A3,
APRT, PDZD8, ANXA5, RTN4, ST13, BRD2, ARL4C, PTP4A1, ARPP19, ACTG1, CD44, CLDN4, SZRD1, LAPTM4B, TPI1, URI1, KRT19, TOP2B, FTH1, BMP4, PPP2CA, MRFAP1, NUP58, AHNAK, GLO1,
DDX6, SAMD4B, POLE3, PHF20, ACLY, DLG5, SMARCA5, GPRC5A, MYO6, KIF5B, RHOBTB3, MALL, MIB1, DSP, SOX4, PHKB, ATAD2, AGO1, CDKN1A, ANP32B, SAE1, JPT1, RPL7L1, CHD1, DDX3X,
ACTR3, NAA15, YWHAG, SCRIB, UBC, YME1L1, ODC1, MAPRE1, PAM, RHOA, MTRNR2L12, FOCAD, SCD, C6orf62, NRBP1, SMG5, RAB11A, FNDC3A, CALM3, PSMD2, PA2G4, UBR5, PRDX3, MT-CO3, NSD2,
SPTBN1, JPT2, CBFB, CTNND1, CYB5B, AZIN1, ZNF664, PHF6, HNRNPA2B1, TRRAP, DAP, ROCK2, TTL, STMN1, DCTN5, TPM4, HNRNPH1, NRAS, PRKDC, CSTF3, AP1G1, WAC, M6PR, MSN, TUBB,
CREBBP, ACTB, NUDT21, UBE2D3, ZNF146, ARPC1A, BAZ1B, RASSF3, HDAC2, IDS, AP2B1, TEAD1, BUB1, PDS5A, LARP1, FLOT2, KDM1A, TLN1, PPP2CB, MACF1, EIF4G1, WDR45B, SF3B3, TSC22D1, GSPT1,
CAP1, SLC20A1, DSTN, HUWE1, ZC3H13, GPBP1L1, HDLBP, EIF4A2, FUS, UBE2S, IVNS1ABP, SON, SLC2A1, CTNNA1, GOLGA4, HNRNPU, TMOD3, SSRP1, MORF4L1, VSNL1, SMARCA4, RALY, ADIPOR2, HSPA1B, MBTPS1,
DKK1, CHTF8, BZW1, TRIP12, KRR1, TUBA1A, RAD23B, RNPS1, EIF1, ANKRD52, KPNA2, SFPQ, CYFIP1, PTBP1, EIF4G2, TAB2, U2SURP, PPP6R1, DICER1, KIF1B, USP10, ASPH, TUBB3, STAU1, ZDHHC5,
ALCAM, HNRNPAB, STARD7, PTGES3, GMFB, RAC1, CBX5, FAM168B, DYNLL2, MKI67, NPEPPS, PRRC2B, SKP1, CHMP2B, SCRN1, HNRNPD, PRRC2C, NUP188, NRDC, KDM2A, ID2, HMGB2, AKAP1, RAD21, ARHGDIA,
SET, EIF5, MTND2P28, SUPT16H, PHC2, MPRIP, IPO9, POLR2D, NCKAP1, ARHGEF12, MTRNR2L8, MID1, NUSAP1, HSPH1, ANP32E, DSC2, HNRNPF, BIRC6, RAB6A, HECTD1, ASCC3, MTPN, RABEP1, MSX1, ANXA2,
RBM12, PHLDA1, CYRIB, MED13, PTEN, AGO2, CLTC, NME1, CAND1, IGF2BP3, EIF5B, EHBP1, TXN, SPTAN1, APEX1, EREG, CDK2, TRIM28, DDX5, HNRNPK, NUP153, SMCHD1, PIP5K1A, PKP4, XRCC5,
MT-ND1, XPO1, DYNC1H1, HMGB1, CDCP1, ARHGAP29, ARL5A, DHX15, UBQLN1, HIPK2, ANAPC1, WDR1, TNPO3, MDK, TAOK1, BAZ2A, VAPA, RNF43, TSLIG3B, PSMD14, SRSF1, TMSB10, SF3B2, CALM2, CSDE1,
CAMSAP2, TMBIM6, POLR2A, OTUD4, CDK16, PGAM1, WNK1, PCBP2, DSG2, NLN, CAPRIN1, CDK6, TPR, AK4, SPIN1, MORF4L2, YWHAZ, G3BP2, SLC16A1, LARP4B

Down-regulated or lower (498):
QSOX2, PCK2, KNL1, LGALS3BP, PLCD3, SECISBP2L, GRN, P4HB, POLDIP2, MED23, LMAN1, EIF3K, UQCRH, HLA-B, ARID1A, MCM3, RPS21, EPRS1, SLC4A7, LDHB, RACK1, ELK4, SLC7A11, LASP1, ZBTB20,
TRIR, TPT1, MAML1, SLC25A39, DNMBP, COX4I1, BIRC5, TMED9, RPS25, RPL3, SKP2, RPL30, MTHFD2, C6orf89, NOC2L, RPS3A, LIN7C, LIMA1, TPM2, BLTP2, TMED10, ADM, CDH3, XRCC6, EIF3L,
AP2M1, HERPUD1, DUSP5, PABPC4, JTB, HNRNPH3, CPNE3, CYCS, AIFM1, RPS29, PABPC1, ICMT, SGPL1, H1-0, RPS6, DCBLD2, RPL7A, RPS19, TINAGL1, IRS1, SETD7, AC010970, CD151, TUBB6, TMEM87A,
QSER1, SSR3, RPL10, AHCY, ALDOA, ELL2, GARS1, HSPA9, RBMS2, ETNK1, RPL31, CH507-9B2, CHCHD2, HAUS6, DDX21, MYEOV, FAT1, MCAM, RCN2, LAMP2, WARS1, YARS1, GLG1, RNF138, MRPL4,
DDOST, TCF25, RPL18A, SERPINH1, USF2, HSP90AB1, PHB2, IVD, DDX39A, HLA-A, LSM14A, SND1, LRRC58, HK2, MRPS27, TIMM44, EFHD2, PCYOX1, SCAMP1, MRPL11, SLC38A2, TOMM20, PRKCSH, RSL24D1, RPLP2,
HEXB, RP11-159J3, GNA13, G3BP1, RPL22, RHOQ, EEF1A1P5, APMAP, IDH1, RPS23, SMC5, ATP5F1B, MLEC, PM20D2, NME2, CALCOCO2, LONP1, NPC2, HSPB1, ATF4, ADAM17, TMED5, PRPF8, FAM120A, MRPL45,
GANAB, RAC3, LMNB2, RPS28, UHRF1, RPL13, HSPA5, NBEAL1, UBA52, DRAP1, EEF1D, CCAR2, CDT1, RPL36, FKBP4, TRIB3, IARS1, C5orf24, PTBP3, SNX5, STYX, UBB, WSB2, EIF3G, FBXO21,
YWHAE, RPL14, IPO5, HSPD1, SLC9A7, SARS1, HSP90AA1, TOMM70, AGPAT5, MRPS35, IMPDH2, DEK, RFC1, GPC1, CLOCK, ERRFI1, THRAP3, PPIB, KRT8, MT-CO1, DDIT4, GRPEL1, SELENON, SPTLC1, RPS10,
TOB2, MCFD2, ILF2, NDUFB10, RPS11, RPL13A, RPL7, RPS8, RPS17, MAGEB2, EIF4B, TMEM208, MAF1, TOMM22, OPA1, DHFR, UBXN1, ST14, GTF2A1, NDC1, RBSN, MAP3K7, CCNY, MT-ND4, RPSA,
USP12, RPL23A, ARPC5, TK1, CDC73, CPOX, KPNA3, PWP2, CANX, MTAP, ERP29, UBXN4, RPS2, CHORDC1, RPS4X, RPL5, LLPH, RPLP0, MT-ND4L, SF3B4, LANCL1, SLC7A2, RPLP1, RPS20, CIAO1,
CAPZA1, HSP90AB2P, MIF, PRKACB, SNRPD2, PRMT1, RPL35, ESYT2, SNRPB, CKB, PPIA, RPL12, CKAP4, WASF2, MTDH, RHOF, EIF4EBP2, TMEM123, CNOT6, COLGALT1, PDAP1, RPS27, FAU, RPL37A, CLDND1,
FUBP3, NHP2, PDIA3, TBL1XR1, AGPS, GLUL, BTAF1, PLEC, TXNRD1, RPL4, MTMR6, RAB11FIP2, MT-CYB, RPN2, RPS15, HSP90B1, PRDX6, COX5B, RPL8, CDH1, PSAP, CA2, CHAC1, TKT, DHRS2,
HS6ST2, EXOC5, EIF2S2, IPO8, MAK16, EEF1G, FASN, AC004057, ATP6V1C1, RPL35A, SLC25A6, MANF, NFE2L1, CPD, VKORC1L1, GOT1, MTA2, PAICS, TNPO1, EEF1A2, MCM7, GAPDH, COX15, ANTXR1, PHC3,
RPS24, HNRNPA3, ATP2A2, CFAP97, CSNK1A1, HMGA1, SLC16A3, LYPLA1, TMEM167A, GFPT1, HSPA4, SLC3A2, FNDC3B, RPS15A, PRDX1, PTPA, PGK1, NFE2L3, NOMO1, SERINC3, RPL27A, FLII, PLOD1, MCM5, NUDC,
BCCIP, EI24, QSOX1, PHB1, CAPN2, SF3A3, TRUB1, SPINT2, RPL17, YBX1, NUCB1, HYOU1, ADAM9, PSAT1, TMED7, CNDP2, CRTAP, APLP2, PTMA, MRPL10, DLD, RPL23AP42, TMED2, PAFAH1B2, UPP1,
TMEM41B, RPS3, RPS18, RPL28, ELAC2, PLAU, AXL, SDHD, NBR1, ITPRID2, FTL, ATP5F1A, ENO1, PTMAP5, FEN1, KRT18, ABHD10, ARNT, API5, OXSR1, SYNJ2BP, RPL23, POLD1, CYBA, RABGGTB,
BROX, IMPACT, MARF1, MRPL19, COPA, PDIA6, UNG, SLC25A5, DHRS3, CALR, TWF1, SHMT2, RPL27, PRPF40A, GTPBP4, PAWR, CDCA7, RPL19, NFKB2, SRRT, EIF2S3, CARS1, TMX1, STC2, OAZ1,
RPL10A, CDC20, RPS12, STRN, TSPAN5, PEG10, HLA-C, UHMK1, CPNE7, GPI, CHML, IGF2R, MCM4, SLC7A5, PRDX5, PHGDH, RPS13, DNAJC3, NPM1, ACTN4, EMC1, B4GALT5, TNFRSF10D, GHITM, EGFR,
ARF1, ALDH1A3, DHCR24, VAMP7, HLTF, GSTP1, KDM3A, SDC4, RPS5, RPL11, MARS1, TXNDC5, RPL29, RPS27A, CKAP2, NOMO2, MYL6, PYCR1, FCF1, WDR18, GRPEL2, RPL18, LIPA, MCM2, INTS14,
ASNS, B2M, RPL39, BANF1, NDRG1, ACSL4, EIF3C, ARPC1B, RPL32, SYPL1, SLC1A5, NARS1, RPS16, CCT3, CCNA2, GPT2, PDIA4, RPS9, TARS1, NLE1, ELK3, CS, HSPE1
